# MGS113 Murine diaphragm age28d mdx v ctl PMID 14681298

Organism: Mus musculus
Source: Enrichr library SysMyo Muscle Gene Sets
Set type: genes differentially expressed in disease samples or models against controls
Resource: http://sys-myo.rhcloud.com/

Down-regulated or lower (42):
Ramp1 Plac9 Ivd Adk Ces1d Mstn Kcna5 Txnip Slc60a1 Aqp1 AC151712.4 Ca3 Klf4 Adipoq Tcea3 Kcnj8 Nr1d2 Mlf1 Kank3 Chpt1 Aqp4 Pxmp2 Ackr3 Alas2 Snrk
Pvalb Amy1 Tmem181a Tst Adig Bnip3 Thrsp Gadd45g Myh4 Dmd Tie1 Scd1 Plin4 Ca8 Cmbl Adss1 Acss1

Study: PMID:14681298
